Rucaparib (phosphate)_SW48
Homo sapiens, Harmonizome dataset Tahoe Therapeutics Tahoe 100M Perturbation Atlas

Rucaparib (phosphate) perturbation in SW48 cell line (Tahoe Therapeutics)

Set type: drug perturbation
Association: gene-drug perturbation associations by differential expression of gene following drug perturbation
Measurement: gene expression by RNA-seq

Increased expression (100):
ANXA1, PABPC1, HSPA5, EEF2, SLC2A1, RBPJ, GARS1, GAPDH, PPP2R2A, DDIT4, PTMA, P4HA1, WAC, HILPDA, PPFIBP1, NUP58, ANXA2, DSPP, TSC22D2, EEF1A1, EIF4G2, HSPA8, ERO1A, BIRC3, NCKAP1,
MYO5B, KDM6A, UBE2E1, EPHA2, ZNF292, PUM1, BRD2, PARD3, DYRK1A, FBXO11, RPL3, NFKBIA, RPS2, KMT2C, CD36, PHLDA1, RNF145, AREG, FXR1, ANKRD11, HERPUD1, ZFP36L1, USP3, OGT, FTH1,
HSPA9, PDIA3, RPS3, NPM1, FMNL2, NDRG1, PDIA6, EPS8, HOOK2, CCNL1, VMP1, RBM39, FHIP1A, VEGFA, TNFRSF10B, SRRM1, RPS12, IGF2BP2, HSP90B1, RLF, IARS1, RPL5, HSP90AB1, SEMA3B, GPBP1,
PSME4, DHX9, CD46, KMT2E, LRPPRC, FAT1, RUNX2, SETD5, RAD23B, PUM2, GOLGA4, TXNIP, RAB1A, TBL1XR1, UBC, RCOR1, MYO1B, DIAPH1, SLC7A5, GFPT1, YTHDC1, ARHGAP32, P4HB, CYP51A1, UBA6

Decreased expression (100):
- CD55 (CD55 molecule (Cromer blood group))
- HMGA2 (high mobility group AT-hook 2)
- LMO7 (LIM domain 7)
- IMMP2L (inner mitochondrial membrane peptidase subunit 2)
- TMSB10 (thymosin beta 10)
- FERMT1 (FERM domain containing kindlin 1)
- EGFR (epidermal growth factor receptor)
- ITGA2 (integrin subunit alpha 2)
- RPLP1 (ribosomal protein lateral stalk subunit P1)
- RPS24 (ribosomal protein S24)
- TPT1 (tumor protein, translationally-controlled 1)
- ACTG1 (actin gamma 1)
- RBM25 (RNA binding motif protein 25)
- SYNE2 (spectrin repeat containing nuclear envelope protein 2)
- RNF43 (ring finger protein 43)
- CENPF (centromere protein F)
- LAMC2 (laminin subunit gamma 2)
- VCL (vinculin)
- AGAP1 (ArfGAP with GTPase domain, ankyrin repeat and PH domain 1)
- MKI67 (marker of proliferation Ki-67)
- SMYD3 (SET and MYND domain containing 3)
- FLOT1 (flotillin 1)
- TBC1D22A (TBC1 domain family member 22A)
- BMAL2 (basic helix-loop-helix ARNT like 2)
- JARID2 (jumonji and AT-rich interaction domain containing 2)
- TCF12 (transcription factor 12)
- CDCP1 (CUB domain containing protein 1)
- TTC3 (tetratricopeptide repeat domain 3)
- MTAP (methylthioadenosine phosphorylase)
- CCSER1 (coiled-coil serine rich protein 1)
- RAD51B (RAD51 paralog B)
- AGPAT3 (1-acylglycerol-3-phosphate O-acyltransferase 3)
- EVA1C (eva-1 homolog C)
- HNRNPU (heterogeneous nuclear ribonucleoprotein U)
- KLF5 (KLF transcription factor 5)
- DUSP4 (dual specificity phosphatase 4)
- KTN1 (kinectin 1)
- LAMB3 (laminin subunit beta 3)
- NFE2L2 (NFE2 like bZIP transcription factor 2)
- GCLC (glutamate-cysteine ligase catalytic subunit)
- CENPE (centromere protein E)
- AKAP9 (A-kinase anchoring protein 9)
- PLAUR (plasminogen activator, urokinase receptor)
- FBXL17 (F-box and leucine rich repeat protein 17)
- FHL2 (four and a half LIM domains 2)
- NT5DC3 (5'-nucleotidase domain containing 3)
- ATXN1 (ataxin 1)
- SLC5A3 (solute carrier family 5 member 3)
- RPL4 (ribosomal protein L4)
- NTSR1 (neurotensin receptor 1)
- SKAP1 (src kinase associated phosphoprotein 1)
- PARP4 (poly(ADP-ribose) polymerase family member 4)
- RPS28 (ribosomal protein S28)
- SAMD5 (sterile alpha motif domain containing 5)
- MPP2 (MAGUK p55 scaffold protein 2)
- KIZ (kizuna centrosomal protein)
- LOC102724023 (glutamine amidotransferase class 1 domain containing 3B)
- DYNC1H1 (dynein cytoplasmic 1 heavy chain 1)
- SMC5 (structural maintenance of chromosomes 5)
- PATJ (PATJ crumbs cell polarity complex component)
- EXOC4 (exocyst complex component 4)
- ZBTB20 (zinc finger and BTB domain containing 20)
- SEPTIN9 (septin 9)
- SGPP2 (sphingosine-1-phosphate phosphatase 2)
- HECTD1 (HECT domain E3 ubiquitin protein ligase 1)
- THSD4 (thrombospondin type 1 domain containing 4)
- S100A6 (S100 calcium binding protein A6)
- RPS21 (ribosomal protein S21)
- HDLBP (high density lipoprotein binding protein)
- UGDH (UDP-glucose 6-dehydrogenase)
- ITFG1 (integrin alpha FG-GAP repeat containing 1)
- SENP5 (SUMO specific peptidase 5)
- DOCK1 (dedicator of cytokinesis 1)
- TMTC2 (transmembrane O-mannosyltransferase targeting cadherins 2)
- EXPH5 (exophilin 5)
- AVL9 (AVL9 cell migration associated)
- AGO2 (argonaute RISC catalytic component 2)
- DDX50 (DExD-box helicase 50)
- TRPM7 (transient receptor potential cation channel subfamily M member 7)
- RPL36A (ribosomal protein L36a)
- TEAD1 (TEA domain transcription factor 1)
- ANAPC5 (anaphase promoting complex subunit 5)
- ARB2A (ARB2 cotranscriptional regulator A)
- ZNF106 (zinc finger protein 106)
- SUN1 (Sad1 and UNC84 domain containing 1)
- NEBL (nebulette)
- SPATA13 (spermatogenesis associated 13)
- PFKP (phosphofructokinase, platelet)
- UTRN (utrophin)
- TPM4 (tropomyosin 4)
- PDS5A (PDS5 cohesin associated factor A)
- DDX17 (DEAD-box helicase 17)
- EZR (ezrin)
- SMAD3 (SMAD family member 3)
- SCLT1 (sodium channel and clathrin linker 1)
- USP9X (ubiquitin specific peptidase 9 X-linked)
- TGFB2 (transforming growth factor beta 2)
- TNS3 (tensin 3)
- CMIP (c-Maf inducing protein)
- ESYT2 (extended synaptotagmin 2)
